# Klf10 Triggers Obesity Insulin GSE139977 1

Organism: Mus musculus
Source: Enrichr library RNAseq Automatic GEO Signatures Mouse
Set type: genes differentially expressed between conditions of a GEO RNA-seq study

Up-regulated or higher (250):
Abcc10, Ablim1, Abracl, Acad10, Adamts6, Adarb1, Add3, Als2cl, Angptl6, Ankrd55, Arhgap15, Arhgap20, Arhgef1, Arl4c, Armc10, Atp1b3, Atp8a2, Atpsckmt, Atrip, Aven, B4galnt1, B4galt7, Bambi-ps1, Bcl11b, Bicdl1,
Cacna2d2, Camk4, Card11, Cbarp, Ccs, Cd2, Cd226, Cd247, Cd5, Cd6, Cdcp1, Cdk19, Cfap74, Churc1, Cirbp, Col6a4, Coro1a, Cpne4, Ctnnd2, Ctsw, Dgka, Dock10, Dock11, Dpcd, Dusp4,
Ecm1, Eef1b2, Ehd3, Eif3e, Eomes, Evl, Exosc6, Ext1, Faap20, Fasl, Frmd8, Fzd6, Glb1, Gm10275, Gm10557, Gm13456, Gm13841, Gm15280, Gm15500, Gm16216, Gm16477, Gm20683, Gm29609, Gm4149, Gm4332,
Gm7536, Gm8210, Gm8935, Gm9522, Gpsm3, Grap2, Hemk1, Ifi206, Ifi208, Ift80, Ighv1-20, Ighv1-34, Ighv8-7, Igkv12-41, Igkv4-59, Igkv7-33, Igkv8-34, Il13, Il17rb, Il2ra, Il4ra, Il5, Immp2l, Irf6, Itga1,
Itm2a, Kcnab2, Kcnh3, Klf10, Klk8, Lad1, Lat, Ldb1, Limd2, Lrrc32, Ltb, Map4k2, Map4k4, Matn2, Mdp1, Mettl23, Mical1, Mrps10, Ms4a4b, Ms4a6b, Mtcl1, Ndrg3, Nlk, Myc, Nsg2,
Nsmce1, Nt5c3b, Ntn4, Id3, Oxr1, P2ry10, Patj, Pigr, Pik3cd, Pik3r5, Pmel, Pop5, Ppm1j, Ppm1m, Prkcq, Prkd2, Prr7, Pvr, Rab3ip, Rara, Rasgrp1, Rfx1, Rgl2, Rgs14, Rhox8,
Ripor2, RP24-560O24.2, Rpl10a, Rpl11, Rpl13, Rpl15, Rpl17, Rpl18a, Rpl22, Rpl22l1, Rpl23, Rpl30, Rpl32, Rpl34, Rpl35a, Rpl36, Rpl36a, Rpl37, Rpl37a, Rpl39, Rpl9, Rplp0, Rplp2, Rps11, Rps13,
Rps15, Rps15a, Rps16, Rps16-ps2, Rps17, Rps18, Rps19, Rps20, Rps21, Rps23, Rps24, Rps25, Rps27, Rps28, Rps3, Rps3a1, Rps3a3, Rps4x, Rps5, Rps6, Rps7, Rps8, Rpsa, S1pr1, Saraf,
Satb1, Scml4, Sdc2, Sell, Selplg, Sema4a, Sema5a, Septin6, Sfn, Sipa1l1, Slc17a9, Slc22a5, Slc26a10, Slc27a6, Slc37a1, Snhg16, Socs2, Spice1, Srpk1, St8sia1, St8sia6, Synj2, Tbc1d22b, Tbca, Tcf7,
Tdrp, Tesc, Themis, Timeless, Tmem64, Tmie, Trat1, Trbc2, Trbj2-4, Trbv26, Trbv3, Trdc, Tusc3, Twf2, Ubac2, Ugcg, Vps37b, Wdr82, Wdr90, Xcl1, Xylt2, Zbtb16, Zfp512b, Zfp683, Znrf3

Down-regulated or lower (250):
Aoah, Rab3il1, Fcgrt, Dynlt1b, Hs3st2, Pcyox1, Azin1, Shtn1, Prxl2b, Ptgs1, Snta1, Vcam1, Pilrb2, Tnfrsf14, Knl1, Tspo2, Csf1r, Mgat4b, Hbb-bt, Adamdec1, Fcna, Ftl1, Pilrb1, Prxl2a, Gm8276,
Isca1, Sfrp4, Dmtn, Tigit, Cebpa, Add2, Slc45a3, Arhgap23, Gpsm2, Rxra, Ube2l6, Atosb, Cela1, Hbb-bs, St3gal5, Zfp534, Trim10, Ctse, Clec4n, Ctsb, Tnfrsf21, Marchf8, Plbd1, Cd300ld3, Maf,
Rnf10, Wdfy3, Pcolce2, Gm12191, Prdx2, Adipor1, Plxnb2, Acot11, Tspan33, Gfra2, Glul, Cd82, Rap1gap2, Abcc3, Gpr35, Litaf, Trf, Aqp1, Fam220a, Csf2ra, Ighv1-85, Zfp950, Apoe, Timp2, Ca2,
Ermap, Plxna1, Kcnj10, Stab2, Arnt2, Clec4a3, Hmbs, Nr1h3, Cd300e, Frmd4b, Nav2, Ninj1, C1qc, Tspan4, Ear2, Mpeg1, 9430015G10Rik, App, Tgm2, Gclm, Ulk1, Selenop, Abhd4, Adgre4, Cd300c2,
Itgb5, Gm2539, Ptprm, Cd5l, Susd2, Itpripl2, Asph, Lrrc25, Sirpa, Mtcl2, Dmwd, Epb42, Gpx1, Slc4a1, Treml4, Slc22a23, Tmem140, Fabp4, Slc25a39, Slc7a8, C1qb, Tmcc2, Slc25a37, Slc16a10, Paqr9,
Pla2g15, Dhrs11, Rpl30-ps10, Grina, Fech, Bpgm, Sec14l1, Mras, Myo1f, Hemgn, Hebp1, Slc43a1, Creg1, Gypa, Mafg, Tgm1, Tal1, Isg20, Aif1, Gm12397, Nipa1, Mkrn1, Sdc3, Slc15a3, Atp13a2,
Adgre1, Arhgap19, Cpox, Hfe, Tbxas1, Epb41, Gda, 6430548M08Rik, Cdk5r1, Zfp703, Marchf2, Slc8a1, Agap1, Pik3cb, Cd302, Pdgfb, Epb41l3, Hpgd, Tent5c, Cdr2, Hba-a1, Itgad, Tmem26, Tyrobp, Ccr3,
Ube2o, Ube2c, Metap2, Slc11a1, Nusap1, Slco2b1, Smox, Ank1, Gna12, Clec4a1, Rgl1, Acsl1, Baiap3, Adrb1, C2cd4a, Gm45140, Itga9, Rsad2, C1qa, Mpzl1, Cd68, Snca, Col14a1, Rhd, Apol11b,
Glrx5, Clec12a, Ace, Fhdc1, Asb2, Ogfrl1, Aldh1a1, Gm7694, Marcks, HIST1H2AP, Cited4, Igf1, Axl, Sptb, H2bc4, Blvrb, Vangl1, Fcer1g, Fcgr4, Abcb10, Cat, Mims2, Zfp874a, AI607873, Mertk,
Ncoa4, Rida, Ccna2, Alas2, Kpna2rt, Grk3, Stk32c, Pilra, Sh3glb1, Myo1d, Pif1, Stom, Parp12, Ctnnd1, Tlr13, Jup, Tnfsfm13, Cox6a2, Lrp1, Slc48a1, Ncald, Laptm4b, Hba-a2, Lilra5, Enpp2

Study: GSE139977
